Organism: Homo sapiens
Source: Enrichr library RummaGEO DrugPerturbations 2025 (part 2 of 2)
Set type: genes differentially expressed after treatment with a drug or compound
Resource: https://rummageo.com/

Down-regulated or lower, continued:
ALCAM, ALDH1A3, ALDH1L2, ALDH2, ALDH4A1, ALG1, ALG9, ALKBH5, ALKBH7, ALPK2, AMDHD2, AMIGO2, ANAPC15, ANGPT2, ANKMY2, ANKRD13A, ANO10, ANOS1, ANP32A, ANXA1, ANXA5, ANXA7, AP1G1, AP1S1, AP1S2,
AP2M1, AP3B1, AP3D1, APAF1, APEH, APEX1, API5, APLP1, APLP2, APMAP, ARC, ARCN1, ARF3, ARF4, ARFGAP1, ARFGAP3, ARFGEF3, ARHGAP1, ARHGAP29, ARHGAP31, ARHGAP35, ARHGAP6, ARHGAP9, ARHGDIA, ARHGEF2,
ARL2BP, ARL3, ARMC6, ARMC9, ARMCX1, ARMCX2, ARMCX4, ARMCX6, ARMH4, ARPC1A, ARPC2, ARPC3, ARRB1, ASB1, ASF1A, ASL, ASNS, ATF4, ATG101, ATG13, ATG2A, ATG3, ATP1B1, ATP2B4, ATP2C1,
ATP5F1A, ATP5F1B, ATP5IF1, ATP5MF, ATP5MJ, ATP5MK, ATP5PB, ATP5PO, ATP6AP1, ATP6V0A1, ATP6V0C, ATP6V0D1, ATP6V0E1, ATP6V0E2, ATP6V1A, ATP6V1B2, ATP6V1C1, ATP6V1D, ATP6V1E1, ATP6V1H, ATP8B1, ATP8B2, ATP9A, ATXN1, ATXN10,
AXL, B3GALT5, B4GALT2, B4GALT4, BAALC, BABAM1, BAG6, BAIAP2, BAIAP2L2, BANF1, BBS7, BCAT1, BCLAF1, BECN1, BET1L, BLOC1S2, BLOC1S3, BLOC1S6, BMS1, BNIP2, BOK, BORCS6, BRCC3, BROX, BTBD1,
BUD31, C11orf58, C12orf75, C14orf132, C17orf107, C19orf53, C6orf62, C9orf78, CAB39L, CACNA2D1, CACYBP, CADM1, CALD1, CALM1, CALM2, CALR, CAMK4, CAMKK1, CANT1, CANX, CAP1, CAPN2, CAPRIN1, CAPZA1, CAPZA2,
CARD10, CARNMT1, CARS1, CASTOR2, CAV1, CAV2, CAVIN1, CAVIN2, CAVIN3, CBL, CBLN2, CBR1, CBR3, CBX5, CC2D1B, CC2D2A, CCDC112, CCDC186, CCDC28A, CCDC71L, CCDC85A, CCDC85C, CCN3, CCNDBP1, CCNYL1,
CCT2, CCT6A, CCT6B, CD151, CD180, CD2BP2, CD44, CD55, CD63, CD68, CDA, CDC20B, CDC25B, CDC27, CDH18, CDH2, CDH4, CDK11B, CDK12, CDK15, CDK19, CDK2AP1, CDK4, CDK7, CELSR1,
CEND1, CEP250, CEP57, CES2, CES4A, CETN2, CFL2, CGREF1, CHCHD2, CHCHD3, CHD4, CHD6, CHLSN, CHMP2A, CHMP2B, CHMP5, CHORDC1, CHRM3, CHST8, CIART, CIB1, CINP, CIRBP, CIRSR, CKAP4,
CLCN3, CLCN6, CLCN7, CLDN11, CLEC14A, CLIC1, CLIP1, CLMP, CLN8, CLPTM1L, CLTA, CLTB, CLTC, CNIH3, CNKSR3, CNN1, CNPPD1, CNPY2, CNRIP1, COBLL1, COG6, COLGALT2, COMMD4, COMMD7, COMMD9,
COPA, COPB1, COPB2, COPG1, COPRS, COPS4, COPS6, COPS7B, COPS9, COQ3, CORO1B, CORO1C, CORO2B, COTL1, COX20, COX4I1, COX6A1, COX6C, COX7A2, COX7A2L, COX8A, CPEB1, CPNE1, CPNE2, CPSF2,
CPTP, CPZ, CRACR2A, CREBL2, CRELD2, CRIM1, CRIPT, CRNKL1, CRYZ, CS, CSDE1, CSNK1A1, CSRP1, CSTB, CSTF3, CTNNA1, CTNNAL1, CTNND1, CTR9, CTXN1, CUL4A, CUL4B, CUL7, CUTA, CWC15,
CXXC1, CXXC5, CYB5B, CYP27C1, CYP51A1, CYRIB, CYSTM1, CYTH2, DACH1, DAD1, DAG1, DBF4, DBN1, DBNL, DCAF11, DCAF4, DCBLD2, DCTN5, DDAH1, DDAH2, DDB1, DDIT3, DDIT4L, DDOST, DDX1,
DDX19B, DDX39A, DDX5, DDX6, DEDD2, DENND1B, DENND3, DENR, DERL2, DHCR24, DHCR7, DHDDS, DICER1, DIRAS1, DIS3, DKK3, DLAT, DLX3, DNAAF3, DNAH10, DNAJB6, DNAJC13, DNAJC19, DNAJC7, DNAJC8,
DNASE1L1, DNPEP, DOCK10, DOK5, DOLK, DOP1B, DPF2, DPF3, DPM1, DROSHA, DSCAM, DSEL, DTD1, DUSP14, DUSP3, DYNC1H1, DYNC1I2, DYNC1LI1, DYNLL1, E2F7, EBNA1BP2, ECHS1, ECI1, ECI2, EDF1,
EDN3, EEF1B2, EEF2K, EFHD2, EFL1, EHBP1L1, EIF1, EIF1AX, EIF1AY, EIF1B, EIF2AK1, EIF3I, EIF4E, EIF4EBP1, EIF4G2, EIF4H, EIF5, EIF6, ELFN2, ELOVL1, ELOVL4, ELOVL5, ELOVL6, ELP5, EMC1,
EMC4, EMC7, EMILIN2, ENO1, ENPP1, ENTPD6, ENTREP3, ENY2, EPB41, EPCAM, EPG5, EPHB1, EPHB2, EPHX4, EPM2AIP1, EPRS1, ERBIN, ERG28, ERH, ERI1, ERLIN2, ERP29, ESM1, ESYT1, ETF1,
EXO5, EXOC1, EXOC5, EXOC6B, EXOSC1, EXT1, EZR, F2RL1, F2RL2, FABP3, FADS2, FAHD1, FAIM, FAIM2, FAM107B, FAM13B, FAM171A1, FAM20B, FAM50A, FAM91A1, FARP1, FASN, FASTK, FAT3, FBXO32,
FBXO33, FBXO7, FBXW2, FCRLA, FCRLB, FDFT1, FGF23, FGF5, FGFRL1, FHIP2A, FHL2, FIBP, FIG4, FIS1, FJX1, FLG, FLII, FLNB, FLNC, FLOT1, FLOT2, FMN2, FNIP1, FNIP2, FOXD1,
FOXK1, FOXP1, FRMD4A, FRMD5, FRMD6, FRMD8, FSCN1, FST, FUCA2, FUS, FXYD5, FZD2, FZD7, G3BP2, GALM, GALNT15, GALNT2, GALNT6, GANAB, GAPDH, GARS1, GATA2, GATAD2B, GBA1, GCC1,
GCLC, GCN1, GCNT4, GDAP1L1, GDI2, GDPD2, GET1, GET4, GFAP, GFPT1, GFRA1, GHITM, GIPC1, GIT2, GJD3, GLCE, GLE1, GLG1, GLI1, GLIPR1, GLOD4, GLRX, GLRX2, GLRX3, GLYR1,
GNA13, GNAI2, GNAI3, GNB1, GNB1L, GNG12, GNG5, GNPDA1, GNPTAB, GOLGA1, GOLGA2, GOLGA3, GOLGA4, GOLT1A, GOLT1B, GPAT3, GPC1, GPER1, GPN1, GPR107, GPRASP2, GPRC5A, GPSM1, GPX8, GRAMD1C,
GRAP, GREM1, GRID1, GRPR, GSDME, GSKIP, GTF3A, GTF3C6, GUCY1A2, GYG1, H1-0, H2BC12, HAGH, HAPSTR1, HAUS2, HAX1, HBS1L, HCLS1, HEBP2, HECTD3, HEMK1, HERC4, HIF1AN, HINT1, HINT2,
HLCS, HM13, HMGA1, HMGCR, HMGCS1, HMGN1, HMGN2, HMOX1, HMOX2, HNRNPA2B1, HNRNPC, HNRNPH1, HNRNPH2, HNRNPH3, HNRNPK, HNRNPLL, HNRNPU, HNRNPUL1, HNRNPUL2, HOMER3, HOXA9, HPCAL1, HRAS, HRH4, HSD17B12,
HSD3B7, HSP90B1, HSPA4, HSPA5, HSPA9, HSPB8, HSPBP1, HTR3C, HYI, IAH1, IARS1, IARS2, IDE, IDH1, IDI1, IER5L, IGFBP3, IGFBP6, IGSF9B, IKBKG, IL13RA2, IL18, IL7R, ILF2, ILK,
INA, INHBE, INPP4B, INPP5J, INSIG1, IQGAP1, IRGQ, ITFG1, ITGA3, ITGA6, ITGB1, ITGB3, ITPRID2, JARID2, JRK, KALRN, KARS1, KCNAB2, KCNC3, KCNC4, KCNE4, KCNK2, KCNMA1, KCNN2, KCNN4,
KCNQ5, KCNT2, KCTD7, KDELR3, KHDC1, KHDRBS1, KIAA0513, KIAA1217, KIAA1549L, KIF13A, KIF1B, KIFBP, KIRREL3, KITLG, KLHDC4, KLHL11, KLHL21, KLHL31, KLK2, KLRC1, KMT2E, KPNA3, KPNA4, KPNA6, KPNB1,
KRT18, KRT19, KRT40, KRTAP1-5, KRTAP2-3, KTN1, L1CAM, L3MBTL2, LACTB, LAMP1, LAMTOR1, LAMTOR5, LARP1, LARP6, LASP1, LDB2, LDLR, LDOC1, LEO1, LEPROTL1, LGALS1, LGALS3, LHX9, LIN7B, LIN7C,
LMBR1, LMF2, LMO7, LNPEP, LOC102724560, LOC112694756, LONP1, LOX, LOXL2, LPIN1, LPXN, LRATD1, LRIG3, LRP8, LRRC1, LRRC42, LRRFIP2, LSM1, LSM14B, LSM3, LSM5, LTAP1, LUC7L3, LY6K, LY96,
LYPD6B, LYSET, LZTS2, M6PR, MAB21L1, MACIR, MACO1, MAD1L1, MAF1, MAFG, MAGED1, MAGED2, MAGEF1, MAIP1, MALL, MAMLD1, MAMSTR, MAN1B1, MAP1B, MAP1LC3B, MAP3K14, MAP3K3, MAP7D2, MAP7D3, MAPK1,
MAPK12, MAPK1IP1L, MAPK6, MAPK8IP1, MAPKAPK3, MARCHF4, MARCKSL1, MARS1, MAT2A, MAT2B, MATN2, MATR3, MBLAC2, MBOAT7, MBTPS1, MCAM, MCFD2, MCHR1, MCOLN1, MCTS1, MCUB, MDFIC, MDH1, MEA1, MEAF6,
MEAK7, MED23, MED27, MED8, METAP1, METAP2, MFSD1, MFSD6, MFSD8, MGAT5, MGAT5B, MGST3, MICA, MICALL1, MICU1, MIEF2, MINDY2, MKNK2, MKS1, MLF2, MLLT11, MLPH, MLXIPL, MMADHC, MMP16,
MMP17, MMRN2, MOGS, MORF4L1, MOSPD1, MPC2, MPHOSPH10, MPV17L2, MRPL11, MRPL15, MRPL20, MRPL37, MRPL45, MRPL51, MRPL53, MRPL58, MRPL9, MRPS10, MRPS16, MRPS18C, MRPS22, MRPS34, MRPS6, MRPS7, MSL3,
MSMO1, MSN, MSRA, MSRB1, MSX1, MTCH2, MTFR1, MTHFD1L, MTHFD2, MTHFR, MTMR14, MTPN, MTRF1L, MTRFR, MVD, MVK, MYDGF, MYL12A, MYL12B, MYL6, MYL6B, MYO1E, MYO5A, MYO7B, MYPN,
MYRIP, NAA50, NAB2, NABP2, NACC1, NAGK, NANP, NANS, NAP1L2, NAPG, NAPSA, NBPF1, NCR3LG1, NCS1, NDFIP2, NDNF, NDUFA1, NDUFAB1, NDUFB11, NDUFB3, NDUFB8, NDUFC2, NDUFS1, NEDD8, NEK10,
NEK7, NELFB, NES, NEU3, NF1, NF2, NFASC, NFE2, NFX1, NGF, NGFR, NHERF1, NHLRC2, NIBAN1, NIN, NIPAL3, NIPSNAP1, NKAPL, NLK, NLN, NLRP10, NLRP2B, NME2, NMT1, NMT2,
NOAZFP, NOL4L, NOL7, NOMO1, NOMO2, NOMO3, NONO, NPAS1, NPIPB7, NPLOC4, NPM1, NPTX1, NQO1, NQO2, NR0B1, NR1D1, NR1D2, NR2F2, NR3C1, NRAS, NRG1, NRN1, NRP1, NRXN3, NSD1,
NSDHL, NSFL1C, NSMAF, NT5E, NTN4, NTSR1, NUDCD3, NUDT14, NUDT19, NUP37, NUP43, NUPR1, NXN, NXNL2, NXPE3, NXPH4, OAF, OAZ1, OCIAD2, OGA, OGFOD2, OGT, OSBP, OSBPL9, OSGIN1,
OST4, OTUD7B, OXCT1, OXTR, P3H2, P3H3, P4HB, PABPN1, PADI2, PAFAH1B3, PALS1, PAMR1, PAPPA2, PAQR5, PAQR9, PARP4, PAWR, PBLD, PBRM1, PCBD2, PCBP1, PCDHB16, PCDHGB4, PCDHGB5, PCF11,
PCK2, PCMT1, PCNT, PCSK9, PCYOX1, PCYT1A, PCYT2, PDAP1, PDCD10, PDCL3, PDE3A, PDGFC, PDGFRL, PDHB, PDIA6, PDLIM5, PDP2, PDXDC1, PEAR1, PEBP1, PEG10, PELO, PER3, PES1, PEX12,
PEX39, PFKFB2, PFN1, PGAM4, PGAP1, PGAP4, PGM3, PGPEP1, PHACTR2, PHF1, PHF23, PHGDH, PHKB, PHLDA2, PHYHIP, PI4K2A, PI4K2B, PICK1, PIEZO2, PIGK, PIGW, PIK3IP1, PIK3R3, PIKFYVE, PINK1,
PIP4K2C, PIP4P1, PITHD1, PITRM1, PITX1, PJA2, PKM, PKN1, PKN2, PLA2G3, PLAA, PLAU, PLCB1, PLCB4, PLD6, PLEK2, PLEKHB2, PLEKHF1, PLEKHN1, PLEKHO1, PLIN3, PLOD3, PLP2, PLPBP, PLPP5,
PLPPR4, PLRG1, PLS3, PMM1, PMM2, PNMA1, PNPLA4, POFUT2, POLDIP2, POLR2B, POLR2C, POLR2L, POLR3A, POLR3B, POLR3G, POMP, POMT1, PPARA, PPIA, PPIP5K1, PPP1CA, PPP1R10, PPP1R12A, PPP1R14B, PPP1R18,
PPP1R3D, PPP1R7, PPP2CA, PPP2R2A, PPP2R3A, PRAG1, PRDX1, PRDX5, PRIM2, PRKACB, PRKAR1A, PRKAR1B, PRKAR2B, PRKCA, PRKG2, PRMT2IP, PRPF19, PRPF3, PRPF38B, PRPSAP2, PRR15L, PRR19, PRRC1, PRRG3, PRRX1,
PRSS12, PRSS3, PRTFDC1, PSAT1, PSD2, PSG2, PSG4, PSG5, PSG6, PSG7, PSG8, PSG9, PSMA1, PSMA5, PSMA7, PSMB1, PSMB2, PSMB3, PSMB4, PSMB5, PSMB6, PSMB7, PSMC1, PSMC2, PSMC3,
PSMC4, PSMC5, PSMC6, PSMD1, PSMD10, PSMD11, PSMD12, PSMD13, PSMD14, PSMD2, PSMD3, PSMD4, PSMD6, PSMD8, PSMD9, PSME4, PSMG1, PTCH1, PTGER1, PTGER3, PTGES3, PTGR1, PTPN13, PTPN14, PTPRA,
PTPRF, PTS, PVR, PWP1, PYCR1, PYDC1, PYGB, QRICH1, QSOX1, RAB14, RAB1A, RAB1B, RAB27B, RAB32, RAB33A, RAB34, RAB35, RAB39B, RAB3B, RAB5B, RAB6A, RAB7A, RABGEF1, RAC2, RAD23B,
RAD54L2, RAI1, RALA, RALB, RALGPS2, RALY, RAMAC, RAN, RANBP2, RAP1A, RAP1B, RAP1GDS1, RARG, RARS1, RASA4, RASEF, RASGRF2, RBM25, RBM4B, RBMX, RBX1, RCAN3, RDH11, RELCH, RETREG2,
REXO2, RGS10, RGS4, RHOA, RHOC, RIC8A, RICTOR, RIOK3, RLIM, RNASE1, RNASEH1, RNF112, RNF125, RNF14, RNF149, RNF187, RNFT2, RNMT, RNPEP, ROCK1, RORB, RPA3, RPAIN, RPL26L1, RPL36AL,
RPN2, RPS21, RPS26, RPS6KA4, RPS6KA6, RPS6KB2, RPSA2, RRAGC, RRBP1, RSL24D1, RSRP1, RTCB, RTF2, RTN3, RTN4, RTN4R, S100A13, S100A6, SACK1G, SACS, SAMD12, SAMD3, SAMM50, SAP30BP, SAR1B,
SARNP, SARS1, SAV1, SBDS, SBNO1, SC5D, SCAF1, SCAMP3, SCCPDH, SCD, SCFD2, SCIN, SCRN1, SCYL1, SCYL2, SDC2, SDHC, SDSL, SEC11A, SEC13, SEC14L1, SEC23A, SEC24C, SEC61A1, SEC61G,
SEH1L, SEL1L, SEL1L3, SEMA3A, SEMA3B, SEMA3D, SEMA7A, SEPHS2, SEPTIN10, SERP1, SERPINB6, SERPINI1, SERTAD2, SET, SETDB2, SF3B4, SFMBT2, SFRP1, SFT2D1, SGTB, SH2D4A, SH2D5, SH2D7, SH3BGRL3, SH3BP4,
SH3BP5L, SHB, SHLD2, SHMT2, SHTN1, SIKE1, SIPA1L2, SIRT7, SIX4, SKA2, SLC10A3, SLC12A8, SLC14A1, SLC16A2, SLC16A4, SLC17A9, SLC1A4, SLC1A5, SLC20A1, SLC20A2, SLC25A1, SLC25A14, SLC25A21, SLC25A3, SLC30A9,
SLC31A1, SLC35A2, SLC35B2, SLC35E1, SLC35F5, SLC36A1, SLC38A1, SLC38A2, SLC38A7, SLC39A10, SLC39A11, SLC39A7, SLC3A2, SLC44A2, SLC4A4, SLC4A7, SLC4A8, SLC61A1, SLC6A17, SLC6A6, SLC6A9, SLC71A1, SLC7A1, SLC7A11, SLC7A14,
SLC7A5, SLC9A3, SLC9A7, SLF2, SLTM, SMARCD1, SMCR8, SMIM10L1, SMIM12, SMIM29, SMURF2, SMYD3, SMYD5, SND1, SNF8, SNIP1, SNN, SNRPB2, SNRPD2, SNRPE, SNRPF, SNU13, SNX12, SNX17, SNX2,
SNX30, SNX8, SNX9, SOAT1, SOAT2, SOD1, SORL1, SOX12, SOX9, SP2, SP9, SPAG9, SPCS1, SPEG, SPHKAP, SPNS1, SPOCD1, SPRING1, SPRYD7, SPTLC2, SQLE, SQSTM1, SREBF1, SRFBP1, SRMS,
SRP14, SRP54, SRP72, SRP9, SRPRA, SRSF1, SRXN1, SSBP1, SSNA1, SSR2, SSR3, SSTR1, SSU72, ST13, ST3GAL5, STARD3NL, STK10, STK32B, STK35, STK4, STMN1, STT3A, STT3B, STUB1, STX1B,
STX3, SUCO, SUGT1, SUMO1, SUMO2, SUN2, SVIP, SYN1, SYNCRIP, SYNGAP1, SYNJ2, SYT12, TACC2, TACR1, TADA2A, TADA3, TAF9, TAGLN, TAGLN3, TALDO1, TARDBP, TARS1, TAX1BP1, TBC1D2, TBC1D24,
TBCB, TBCC, TBCE, TBL1X, TBL2, TCEA1, TCF25, TCF7, TCP1, TCTA, TDP2, TEAD1, TECPR1, TENM2, TENT5A, TENT5C, TERF2IP, TEX261, TFAP2A, TFIP11, TGFBI, THAP10, THBD, THEM5, THOC5,
THSD4, TIAL1, TIAM1, TIMM17A, TIMP3, TJP1, TKT, TLE4, TLK1, TM7SF2, TM7SF3, TM9SF2, TMA7, TMBIM1, TMBIM6, TMCO4, TMED2, TMED7, TMED9, TMEM106A, TMEM126A, TMEM131L, TMEM154, TMEM191C, TMEM192,
TMEM200A, TMEM26, TMEM263, TMEM41B, TMEM50A, TMPRSS4, TMSB10, TMX3, TMX4, TNFAIP1, TNFRSF10D, TNFRSF19, TNFSF4, TNIK, TNKS2, TNPO3, TOB1, TOMM22, TOMM6, TOMM70, TOP6BL, TOX4, TP53BP1, TPD52L2, TPGS2,
TPI1, TPM2, TPM3, TPMT, TPRG1L, TRAPPC1, TRAPPC4, TRIB3, TRIM11, TRIM2, TRIM27, TRIM41, TRIM55, TRIOBP, TRMT112, TRMT2B, TRMT6, TRPC4, TRUB2, TSC1, TSEN15, TSG101, TSLIG3A, TSPAN10, TSPAN13,
TSPAN17, TSPYL2, TSPYL4, TSPYL5, TTC1, TTC3, TUBA1A, TUBA1B, TUBA1C, TUBA4A, TUBB, TUBB3, TUBB4B, TUBB6, TUBGCP2, TULP3, TUSC3, TVP23C-CDRT4, TWF1, TWF2, TXLNA, TXN2, TXNDC9, TXNL1, TXNL4A,
TXNRD1, UACA, UAP1, UAP1L1, UBA1, UBAP2L, UBASH3B, UBE4B, UBFD1, UBL4A, UBL5, UBQLN1, UBR7, UBXN2B, UCHL1, UCMA, UCP2, UFD1, UFL1, UGDH, UHMK1, ULBP3, UNC119B, UNC45A, UPF2,
UQCRQ, UROD, USO1, USP11, USP14, USP21, USP22, USP36, USP5, USP51, USP9Y, UVSSA, VAC14, VASN, VAT1, VBP1, VCP, VDAC2, VDAC3, VEGFA, VEGFC, VGF, VIRMA, VLDLR, VPS18,
VPS26A, VPS29, VPS33A, VPS35, VPS45, VPS52, VPS72, VSIG2, VTI1A, WARS1, WASF2, WASHC5, WBP2, WDR1, WDR45, WDR48, WDR5B, WDR6, WDSUB1, WIPI2, WNK4, WNT3, WNT5B, WSB2, WWP2,
XIAP, XKR8, XPO6, XPOT, XRCC6, YBX1, YIF1A, YIPF2, YIPF5, YKT6, YWHAB, YWHAE, YWHAH, YWHAQ, YWHAZ, ZBTB18, ZBTB2, ZC3H15, ZCCHC14, ZCCHC9, ZDHHC2, ZFAND6, ZFP30, ZFPL1, ZFYVE21,
ZFYVE26, ZMPSTE24, ZNF12, ZNF207, ZNF217, ZNF229, ZNF3, ZNF302, ZNF33A, ZNF33B, ZNF382, ZNF440, ZNF557, ZNF566, ZNF578, ZNF587B, ZNF596, ZNF607, ZNF621, ZNF622, ZNF623, ZNF706, ZNF772, ZNF793, ZNF841,
ZNF880, ZNG1B, ZSCAN29, ZSWIM3, ZZZ3

Gene set: GSE184892 7 V 3 TREHALOSE HUMAN
Study: GSE184892
